trovafloxacin homo sapiens gpl96 gse9166 chdir (part 2 of 2)
Homo sapiens, Enrichr library Drug Perturbations from GEO 2014

Study: GSE9166
Set type: genes differentially expressed after treatment with a drug or compound
Resource: http://www.ncbi.nlm.nih.gov/geo/

Up-regulated or higher, continued:
MBNL2 MBOAT1 MBOAT7 MBTPS1 MC2R MCAM MCCC2 MCF2L MCFD2 MCL1 MCM2 MCM5 MCM7 MCRS1 MCUR1 MDFIC MDH1 ME1 ME2 MEA1 MECOM MED12 MED13L MED14 MED16
MED21 MED22 MED24 MED28 MED8 MEF2A MEGF9 MEPCE MEST MET METTL13 METTL3 METTL5 MEX3D MFAP3L MFN1 MFN2 MFNG MFSD1 MFSD12 MGAT3 MGAT4B MGL2 MGLL MGST3
MIA2 MIA3 MIB1 MICAL1 MICAL2 MICU2 MID1 MIER2 MIER3 MINDY1 MINDY3 MINK1 MINPP1 MIR1244-2 MIR22HG MIR650 MITF MKLN1 MKNK1 MKNK2 MKRN1 MLF2 MLH1 MLLT3 MLX
MLXIPL MLYCD MMADHC MMD MMP14 MMP15 MMP2 MMP9 MNAT1 MOAP1 MOB1A MOB3B MOB4 MOCOS MOCS2 MORF4 MORF4L1 MORF4L2 MOSPD1 MPC1 MPC2 MPG MPP1 MPPE1 MPRIP
MPST MPV17 MPZL1 MR1 MRAS MRC1 MRLC2 MRNIP MRPL13 MRPL15 MRPL17 MRPL18 MRPL24 MRPL33 MRPL4 MRPL41 MRPL42 MRPL46 MRPL57 MRPL9 MRPS10 MRPS11 MRPS12 MRPS16 MRPS2
MRPS31 MRPS33 MRPS35 MRPS6 MRS2 MS4A4A MSH5 MSH6 MSL3 MSMO1 MSRB1 MST1L MTAP MTARC1 MTCH1 MTCH2 MTCL1 MTDH MTFR1 MTG1 MTHFD2 MTHFS MTMR1 MTMR14 MTMR2
MTMR3 MTMR6 MTNAP1 MTR MTREX MTRR MTTP MTX1 MTX2 MUC1 MUC8 MUL1 MVK MVP MXD3 MXD4 MXRA5 MXRA7 MYBL2 MYBPC3 MYC MYCBP MYD88 MYDGF MYG1
MYH10 MYH11 MYL10 MYL3 MYL6B MYL9 MYLK MYO1B MYO1E MYO5A MYO6 MYOF MYOT MYRF MYRIP MYT1L MZB1 MZF1 N4BP2L1 NAB1 NADK NAE1 NAGK NAGLU NAMPT
NAP1L1 NAP1L4 NARS1 NASP NAT2 NBAS NBN NBPF10 NBR1 NCAM1 NCAPD3 NCAPH2 NCBP2 NCF2 NCK2 NCKAP1 NCLN NCOA1 NCOA3 NCOA4 NCOR2 NCR3 NCSTN NDN NDOR1
NDRG2 NDRG3 NDST2 NDUFA10 NDUFA6 NDUFAF1 NDUFB2 NDUFB6 NDUFB8 NDUFS1 NDUFS2 NDUFV2 NECAP1 NECTIN2 NEDD8 NEK1 NEK4 NEK7 NELFE NEU1 NF1 NF2 NFAM1 NFATC2IP NFATC4
NFE2L1 NFIB NFIL3 NFKB2 NFKBIB NFKBIE NFU1 NFYB NGLY1 NHEJ1 NIPAL2 NIPSNAP1 NIT1 NLE1 NLRP4B NLRX1 NMD3 NME3 NMI NMRK1 NMT2 NNMT NNT NOC4L NOL11
NOL3 NOL6 NOL7 NOLC1 NONO NOP53 NOS1 NOSIP NOTCH2 NPAS1 NPAS2 NPAT NPC1 NPEPL1 NPFF NPHP4 NPL NPLOC4 NPM3 NPPB NPR1 NPR3 NPRL3 NPTN NPTX2
NPY6RP NQO1 NQO2 NR1H2 NR1H3 NR1I2 NR2F1 NR2F6 NR6A1 NRAP NRAS NRBP1 NRDC NREP NSD2 NSDHL NSF NSL1 NSMAF NSMCE4A NSUN5 NSUN5P1 NSUN5P2 NT5C NT5E
NUAK2 NUBP1 NUCB2 NUDC NUDT15 NUP107 NUP133 NUP188 NUP37 NUP43 NUP85 NUP88 NUP93 NUTF2 NXT2 OARD1 OAS1 OAS2 OAZ1 OAZ2 OBSL1 OCA2 OCEL1 OFD1 OGA
OGDH OGFOD1 OGFOD2 OGFOD3 OGG1 OGT OLA1 OMP OPN1SW OPRK1 OPRPN OPTN OR10J1 OR1D4 OR2W4P OR52A1 OR6A2 OR7A17 ORAI3 ORF61 OSBP OSBPL11 OSBPL8 OSBPL9 OSGIN1
OSTF1 OSTM1 OTUB1 OXA1L OXCT1 OXSR1 P2RX4 P2RY2 P3H3 P4HA1 PABPC1 PABPC3 PABPC4 PABPN1 PACS1 PACS2 PAFAH1B1 PAH PAICS PAIP1 PAK2 PAK5 PALLD PALM2AKAP2 PALMD
PALS1 PAM PAM16 PANK3 PAPOLA PAPSS1 PAPSS2 PARD3 PARD6B PARL PARP1 PARP12 PARP2 PARP4 PARP8 PART1 PARVB PAWR PAX2 PBK PBX1 PC PCDHA9 PCDHGA10 PCIF1
PCLO PCM1 PCMT1 PCMTD2 PCNP PCNT PCSK7 PCTP PCYT1A PCYT1B PCYT2 PDAP1 PDCD10 PDCD2 PDCD4 PDCD6 PDCD6IP PDE12 PDE4DIP PDE8A PDGFA PDGFC PDHA1 PDHB PDHX
PDIA4 PDIA6 PDK1 PDK2 PDK3 PDLIM1 PDLIM2 PDLIM5 PDPK1 PDS5A PDSS2 PDXDC1 PDXK PDZD7 PDZK1 PEA15 PECAM1 PEDS1-UBE2V1 PEF1 PEX10 PEX11A PEX11B PEX16 PEX19 PEX2
PEX26 PEX3 PEX5 PFDN4 PFKP PGA5 PGAP2 PGD PGK1 PGM1 PGM3 PGM5 PGPEP1 PGRMC2 PHACTR1 PHACTR2 PHB2 PHF10 PHF2 PHIP PHKG2 PHLDA1 PHLDA2 PHTF1 PHTF2
PI4K2A PI4KA PI4KAP1 PI4KB PICALM PIDD1 PIEZO1 PIEZO2 PIGA PIGB PIGCP1 PIGO PIGP PIH1D1 PIK3CB PIK3CD PILRA PIN1 PINK1 PITPNA PITPNB PITPNM1 PITX3 PJA1 PJA2
PKIG PKMYT1 PKP2 PKP4 PLA2G12A PLA2G2E PLA2G4B PLA2G4C PLA2G7 PLAAT2 PLAAT3 PLAC4 PLAC9 PLAU PLAUR PLCB2 PLCD1 PLCE1 PLD1 PLD2 PLD3 PLEC PLEK2 PLEKHA8P1 PLEKHJ1
PLEKHO1 PLEKHO2 PLGRKT PLIN1 PLIN2 PLLP PLOD2 PLP2 PLPBP PLPP1 PLPPR2 PLS1 PLS3 PLSCR4 PLTP PLXNA1 PLXNB1 PLXNB2 PLXNB3 PMF1 PML PMM1 PMPCA PMPCB PMS1
PMS2P1 PMS2P3 PNMA1 PNN PNPLA2 PNPLA3 PNPLA4 PNPLA6 PNPO PNRC1 PNRC2 PODXL POFUT2 POGK POLD4 POLE POLI POLR1D POLR2C POLR2E POLR2J POLR3B POLR3C POLR3D POLR3E
POLR3K POLRMT POM121L9P POMT2 POP1 POP5 POPDC2 POPDC3 POR POU5F1B POU6F1 PPA2 PPARG PPDPF PPEF1 PPFIA3 PPFIBP1 PPIA PPIB PPIC PPID PPIE PPIF PPIL2 PPIP5K2
PPL PPM1A PPM1B PPM1F PPME1 PPP1CA PPP1CB PPP1R2 PPP1R7 PPP2CB PPP2R1A PPP2R1B PPP2R3A PPP2R5A PPP2R5C PPP2R5D PPP3CA PPP3CB PPP3CC PPP4C PPP5C PPP6R1 PPP6R2 PPP6R3 PPRC1
PPWD1 PQBP1 PRCP PRDM2 PRDX1 PRDX3 PREB PREPL PRG3 PRIM2 PRKACB PRKAG2 PRKAR1A PRKAR2A PRKCA PRKCH PRKCI PRKCZ PRKD2 PRKG2 PRKRA PRKRIP1 PRMT1 PRMT2 PRMT5
PRMT7 PRODH PRPF19 PRPF40A PRPSAP2 PRR13 PRR14 PRRG1 PRRX2 PRSS23 PRSS53 PRSS55 PSAT1 PSD3 PSD4 PSEN1 PSENEN PSG9 PSMA1 PSMA5 PSMB4 PSMB5 PSMC6 PSMD11 PSMD12
PSMD14 PSMD2 PSMD3 PSMD4 PSMD8 PSMD9 PSME1 PSME3 PSME4 PSMF1 PSMG1 PSMG2 PSPH PSTPIP2 PTBP1 PTGER1 PTGES2 PTK2B PTMA PTOV1 PTP4A2 PTPA PTPN11 PTPN12 PTPN18
PTPN2 PTPRA PTPRD PTPRG PTPRK PTPRM PTPRO PTS PUS7 PVR PWP1 PWP2 PXDC1 PXDN PXK PXN PYGB PYGL PYROXD1 QARS QKI QRICH1 QTMAN QTRT1 R3HCC1
R3HDM1 R3HDM2 R3HDM4 RAB11A RAB13 RAB15 RAB1A RAB22A RAB27A RAB2A RAB31 RAB32 RAB3B RAB3GAP1 RAB4A RAB5A RAB5B RAB5C RAB5IF RAB6A RAB6C RABEP1 RABGEF1 RABGGTA RABIF
RABL2A RABL3 RAC1 RACGAP1 RACK1 RAD1 RAD23A RAD23B RAD51B RAI14 RALA RALB RALGAPA1 RALY RANBP1 RANBP3 RANBP9 RANGAP1 RAP1A RAP1GDS1 RAP2A RAP2B RAP2C RAPGEF2 RARB
RARG RARRES1 RASA1 RASGRP2 RASSF1 RASSF4 RASSF7 RB1 RB1CC1 RBBP4 RBBP7 RBBP8 RBCK1 RBFA RBFOX2 RBKS RBL2 RBM10 RBM14 RBM15B RBM17 RBM19 RBMS1 RBMS2 RBMX
RBMX2 RBP4 RBPMS RCAN1 RCC1 RCC1L RCN2 RCVRN RDH11 RDH16 RDX RECQL REEP1 REEP2 REN REPIN1 RER1 RETREG1 RETREG2 RFC4 RFC5 RFESD RFK RFTN1 RFX2
RFX5 RFXANK RGR RGS11 RGS12 RGS14 RGS3 RGS6 RHBDF1 RHEB RHO RHOBTB1 RHOC RHOD RHOF RHOQ RHOT2 RIBC2 RIC8A RIC8B RIMS3 RING1 RIOK3 RIOX1 RIPPLY3
RITA1 RLBP1 RMDN1 RMND1 RMND5B RNASE1 RNASEH1 RNASEH2A RNASET2 RNF10 RNF11 RNF126 RNF14 RNF144A RNF167 RNF170 RNF216 RNF41 RNF5 RNF8 RNFT1 RNGTT RNH1 RNPEP RO60
ROCK1 ROCK2 ROPN1B ROR2 RP11-217H1.1 RP13-122B23.3 RP4-724E16.2 RP6-213H19.1 RPA1 RPAP3 RPE RPL10A RPL12 RPL12P1 RPL13 RPL13A RPL13P5 RPL15 RPL27A RPL28 RPL29 RPL3 RPL39L RPL3L RPL8
RPLP0 RPN1 RPP40 RPS12 RPS18 RPS2 RPS20 RPS24P2 RPS28 RPS3 RPS3A RPS4X RPS6KA3 RPS7 RPS9 RPSAP20 RRAGB RRAS RRAS2 RRBP1 RRM2 RRP12 RRP1B RRP7A RRP8
RSU1 RTCA RTL8A RTN3 RTN4 RUFY1 RUNDC3A RUNDC3B RUNX1 RUSC1 RUVBL1 RUVBL2 RWDD2A RWDD2B RXRB RXYLT1 S100A1 S100A10 S100A11 S100A12 S100A4 S100A6 S100A8 S100A9 S1PR4
SACS SAE1 SAMD4A SAP30 SAR1A SARDH SART1 SAT1 SATL1 SAYSD1 SBF1 SC5D SCAF11 SCAMP1 SCAMP2 SCAMP3 SCAND1 SCAPER SCARB2 SCD SCG5 SCLY SCML1 SCML2 SCN9A
SCNM1 SCO2 SCP2 SCRN1 SCYL2 SDC2 SDC3 SDCBP SDF2 SDF2L1 SDF4 SDHD SDR39U1 SEC13 SEC14L1 SEC22B SEC23A SEC23B SEC24A SEC24B SEC24C SEC24D SEC31A SEC61A1 SEC61B
SEC62 SEC63 SECISBP2 SECISBP2L SEH1L SEL1L SEL1L3 SELENOP SEM1 SEMA4C SENP2 SENP3 SEPHS1 SEPTIN10 SEPTIN2 SEPTIN6 SEPTIN7 SEPTIN9 SERF2 SERHL2 SERINC2 SERINC3 SERINC5 SERP1 SERPINB1
SERPINB2 SERPINB6 SERPINB7 SERPINB8 SERPINB9 SERPINH1 SETD3 SEZ6L SF3B2 SFI1 SFN SFPQ SFT2D2 SFXN1 SFXN3 SGK1 SGPP1 SH2B3 SH2D1A SH2D3A SH3BGRL SH3BP2 SH3GL1 SH3GLB1 SH3PXD2A
SH3YL1 SHANK2 SHARPIN SHC1 SHFL SHLD2 SHMT1 SHMT2 SHOC2 SHOX2 SHTN1 SIDT2 SIGIRR SIGLEC1 SIGMAR1 SIPA1L1 SIPA1L3 SIRPA SIRPB1 SIRPB2 SIRT2 SIRT4 SKIC2 SKIC8 SKP2
SLBP SLC11A1 SLC11A2 SLC12A3 SLC12A4 SLC12A7 SLC13A4 SLC16A1 SLC16A10 SLC16A2 SLC16A3 SLC16A5 SLC17A3 SLC17A5 SLC17A9 SLC19A1 SLC19A3 SLC1A1 SLC1A4 SLC1A6 SLC1A7 SLC20A2 SLC22A17 SLC22A5 SLC25A1
SLC25A11 SLC25A16 SLC25A17 SLC25A22 SLC25A24 SLC25A3 SLC25A32 SLC25A36 SLC25A44 SLC25A46 SLC25A5 SLC25A6 SLC27A2 SLC29A1 SLC29A3 SLC2A1 SLC2A10 SLC2A2 SLC2A6 SLC30A3 SLC30A5 SLC30A9 SLC31A2 SLC33A1 SLC34A2
SLC35A1 SLC35A5 SLC35B1 SLC35C1 SLC35D2 SLC35E1 SLC35E2A SLC35F6 SLC35H1 SLC37A2 SLC38A4 SLC39A11 SLC39A14 SLC39A4 SLC39A8 SLC39A9 SLC3A1 SLC43A3 SLC44A5 SLC46A3 SLC48A1 SLC4A4 SLC4A7 SLC52A2 SLC52A3
SLC5A3 SLC5A6 SLC66A3 SLC67A1 SLC67A1-AS SLC67A2 SLC6A7 SLC6A8 SLC75A1 SLC7A1 SLC7A11 SLC7A6 SLC7A7 SLC7A8 SLC8B1 SLCO2B1 SLCO3A1 SLIT3 SLITRK3 SLX1A SMAD2 SMAD3 SMAD4 SMAD6 SMAGP
SMARCA1 SMARCA5 SMARCAL1 SMARCE1 SMC1A SMC2 SMC4 SMC6 SMCHD1 SMCO4 SMG9 SMOX SMPD1 SMS SMTN SMYD2 SMYD5 SNAP23 SNAPC2 SNAPC3 SNAPC4 SNAPC5 SNCG SND1 SNORA59A
SNORA64 SNORD124 SNRNP25 SNRNP27 SNRPA1 SNTB1 SNTB2 SNTN SNURF SNX1 SNX2 SNX24 SNX3 SNX4 SNX5 SNX6 SNX7 SOCS1 SOCS2 SOCS6 SORD SORT1 SOS2 SOX11 SOX9
SP100 SPACA9 SPAG4 SPAG7 SPARC SPATA20 SPCS2 SPCS3 SPDEF SPDL1 SPG21 SPHK2 SPINK5 SPINT1 SPINT2 SPMAP2 SPNS1 SPON2 SPP1 SPR SPRN SPSB3 SPTAN1 SPTBN1 SPTBN5
SPTLC1 SQLE SQSTM1 SRCAP SRD5A1 SREBF2 SRF SRI SRP19 SRP54 SRP72 SRPK1 SRPK2 SRPRA SRRM2 SRSF5 SRSF6 SRSF9 SRY SS18L2 SSB SSH3 SSNA1 SSUH2 SSX2IP
ST13 ST20 ST3GAL5 ST6GALNAC2 STAB1 STAC STAG1 STAG2 STAG3 STAM2 STAMBP STAP2 STARD7 STAT1 STAT3 STAT4 STAT6 STAU1 STC1 STC2 STEAP3 STIP1 STK11 STK17A STK24
STK25 STK3 STK38 STK38L STMN2 STN1 STOM STOML1 STOML2 STRADA STS STT3A STUB1 STX10 STX12 STX16 STX17 STX2 STX4 STXBP2 STXBP3 STXBP5L SUB1 SUGCT SULF1
SULT1A1 SULT1A2 SULT1A4 SULT1B1 SULT2A1 SULT2B1 SUMO2 SUMO4 SUN1 SUN2 SUOX SUPT20H SUPT3H SUPT7L SURF1 SUSD4 SVEP1 SVIL SWAP70 SYDE1 SYMPK SYNE3 SYNGR2 SYNJ2 SYPL1
SYT12 SYT13 SZRD1 TAB1 TACC1 TACC2 TACR1 TACSTD2 TADA2A TAF11 TAF12 TAF5 TAF6L TAF9 TAFAZZIN TAGLN TAGLN2 TANK TAOK2 TAOK3 TARBP2 TARS1 TASOR TAT TAX1BP1
TAX1BP3 TBC1D16 TBC1D2 TBC1D3G TBC1D4 TBC1D9 TBC1D9B TBCA TBCB TBCE TBL3 TCAF1 TCEA1 TCEA2 TCEAL4 TCF25 TCF3 TCIM TCIRG1 TCL6 TCP1 TCTN3 TDP2 TDRD7 TEDC2
TEF TEFM TENT4A TERF1 TERF2IP TES TESC TESK1 TEX13B TEX2 TEX261 TEX30 TFB1M TFDP1 TFDP2 TFE3 TFEB TFG TFPI TFPI2 TFRC TGFB1I1 TGFB2 TGFBI TGIF1
TGM2 TGM4 THOC1 THOC5 THOC7 THPO THYN1 TIA1 TIAM1 TIFA TIMM44 TIMM8A TIMP3 TIPIN TJAP1 TJP1 TJP2 TK2 TKT TLCD5 TLR2 TLR3 TLX3 TM2D1 TM2D3
TM4SF1 TM4SF4 TM9SF4 TMC6 TMCC1 TMED1 TMED10 TMED5 TMED7 TMEM106C TMEM123 TMEM132A TMEM140 TMEM143 TMEM147 TMEM158 TMEM161A TMEM164 TMEM165 TMEM177 TMEM18 TMEM184B TMEM192 TMEM214 TMEM259
TMEM267 TMEM41B TMEM43 TMEM47 TMEM50A TMEM50B TMEM53 TMEM59L TMEM63A TMEM94 TMEM9B TMPO TMPRSS4 TMSB10 TMT1A TMUB2 TMX1 TMX4 TNFAIP1 TNFAIP2 TNFAIP8 TNFRSF12A TNFRSF1B TNFRSF21 TNFSF12-TNFSF13
TNFSF13 TNIP1 TNIP2 TNK2 TNKS2 TNPO1 TNPO3 TNS1 TNS2 TOM1 TOM1L1 TOP2B TOP3A TOP3B TOPBP1 TOR1AIP2 TOR1B TOX4 TP53BP1 TPD52 TPD52L2 TPGS2 TPK1 TPM1 TPO
TPR TPRA1 TPSAB1 TPSD1 TPSG1 TPT1 TPT1P8 TRABD TRADD TRAF1 TRAF3 TRAF4 TRAK1 TRAK2 TRAM1 TRAM2 TRAP1 TRAPPC12 TRAPPC3 TRAPPC4 TRBC1 TRD TRGV7 TRIB3 TRIL
TRIM14 TRIM16 TRIM17 TRIM2 TRIM25 TRIM27 TRIM38 TRIM39-RPP21 TRIM5 TRIM50 TRIM62 TRIM8 TRIO TRIOBP TRIP12 TRIP4 TRIP6 TRMT1 TRMT11 TRMT61A TRMT61B TRPC4AP TRPM8 TSC22D1 TSC22D2
TSC22D4 TSEN34 TSG101 TSKU TSLIG3A TSNAX TSPAN14 TSPAN3 TSPAN31 TSPAN32 TSPAN4 TSPAN6 TSPAN9 TSPO TSPYL5 TSSK2 TST TTC12 TTC22 TTC24 TTC27 TTC3 TTC31 TTC38 TTC9
TTLL12 TTN TTTY9A TUB TUBA1A TUBA1B TUBA1C TUBA3C TUBA4A TUBA4B TUBB TUBB2A TUBB3 TUBB4B TUBB6 TUBD1 TUBG1 TUBG2 TUBGCP2 TUBGCP4 TUFT1 TUG1 TULP3 TUSC2 TUT4
TUT7 TWSG1 TXLNA TXNDC9 TXNRD2 TYMP TYMS TYROBP U2AF1 U2AF2 UAP1 UBA1 UBA2 UBA3 UBA6 UBAC1 UBAP2 UBB UBC UBE2A UBE2B UBE2D2 UBE2D3 UBE2D4 UBE2E1
UBE2E3 UBE2G2 UBE2I UBE2J1 UBE2K UBE2M UBE2N UBE2NL UBE2S UBE2Z UBE4A UBR2 UBR7 UBXN1 UBXN4 UBXN8 UCHL3 UCP2 UFC1 UFL1 UFM1 UGDH UGP2 UGT1A1 UGT2B15
ULBP2 ULK1 ULK4 UMPS UNC13B UNC45A UNC50 UNG UPF3A UQCR10 URI1 URM1 UROD USE1 USH1C USO1 USP1 USP10 USP12 USP13 USP14 USP16 USP22 USP25 USP33
USP34 USP45 USP48 USP5 USP9X UST UTF1 UTP25 UXT VAC14 VAMP1 VAMP3 VAMP4 VAMP7 VASP VAT1 VAV2 VBP1 VCAM1 VCL VCP VDAC1 VDAC1P1 VDAC3 VIL1
VIM VIPAS39 VLDLR VMA21 VMP1 VNN1 VOPP1 VPS13A VPS13C VPS26A VPS26C VPS28 VPS33A VPS33B VPS35 VPS35L VPS37C VPS4A VPS72 VRK1 VRK2 VRK3 VSIG4 VWA5A WAPL
WARS1 WAS WASHC4 WASHC5 WASL WBP2 WBP4 WDR1 WDR11 WDR13 WDR41 WDR44 WDR45 WDR48 WDR59 WDR6 WDR70 WDR77 WEE1 WHR1 WIPF2 WIPI1 WIZ WNK1 WSB1
WSB2 WWC1 WWC2 WWTR1 XK XPNPEP1 XPO6 XPO7 XPOT XRCC1 XRCC4 XRCC5 YAF2 YARS1 YARS2 YES1 YIF1A YIPF1 YIPF3 YIPF4 YME1L1 YPEL5 YWHAB YWHAE YWHAH
YWHAH-AS1 YWHAZ YY2 ZBED1 ZBED5 ZBTB17 ZBTB7A ZC3H14 ZCCHC24 ZDHHC14 ZDHHC6 ZEB1 ZER1 ZFAND1 ZFAND6 ZFP36 ZFPL1 ZFR ZFYVE16 ZKSCAN1 ZMAT4 ZMAT5 ZMIZ2 ZMYM2 ZMYM4
ZMYM6 ZMYND11 ZNF197 ZNF217 ZNF302 ZNF32 ZNF334 ZNF384 ZNF395 ZNF473 ZNF549 ZNF580 ZNF609 ZNF638 ZNF675 ZNF706 ZNF783 ZNF81 ZNF93 ZNHIT1 ZNHIT3 ZNRD2 ZRSR2 ZSCAN4 ZSWIM4
ZXDB ZXDC ZYX
